Set: Beta-Cellular Clocks Islet Secretion GSE95156 1
Species: Mus musculus
Database: Enrichr library RNAseq Automatic GEO Signatures Mouse
Study: GSE95156
Set type: genes differentially expressed between conditions of a GEO RNA-seq study

Up-regulated or higher (250):
4833439L19Rik, Abat, Abcb4, Abcc4, Acly, Acot11, Acss2, Adam9, Adh1, Adora1, Adra2a, Agpat3, Akap6, Akt1, Aldh1l2, Aqp11, Armc5, Atf5, Atf6, Atp2a2, Atp2a3, Atp2c1, Atp6v1a, Atp8a1, B3galt5,
B3gnt3, Bace2, Bag2, Blcap, Bmp1, Bpnt1, Ca10, Cabp7, Cbs, Cdh22, Cdh8, Cdhr1, Chrm3, Chst11, Ciroz, Cntn1, Cntnap2, Comt, Crb1, Csf1, Cttnbp2, Cyb5a, Cyb5b, Cyfip2, Ddx31,
Degs1, Dennd4c, Dhrs4, Dlg3, Dlgap1, Dnajc24, Dsp, Dusp14, Edem1, Egfr, Elovl5, Emilin1, Enho, Entpd3, Epb41l3, Eps8, Ero1b, Exph5, Fam151a, Fam217b, Fbxl2, Fer1l6, Ffar1, Fhdc1, Filip1,
Flnb, Foxred2, Fras1, Frmd5, Frzb, Fzd7, G6pc2, Gad1, Galnt14, Galr1, Gcat, Gga2, Ggt7, Ghr, Gjd2, Glp1r, Gm5069, Gng12, Gnpda1, Gpr158, Gpr45, Gramd1c, Grin1, Grk5, Hadh,
Hapln4, Hcn4, Hopx, Hspa12a, Iapp, Idh2, Igfals, Igsf1, Ins1, Ins2, Insig1, Insrr, Iqgap1, Iqgap2, Itpkb, Itpr2, Itprid2, Jade1, Jag2, Jak1, Kcnh1, Kcnip1, Kdm2b, Klhl32, Lifr,
Limch1, Lman1, Lrrfip2, Maob, Mapt, Matn2, Mfsd11, Mnx1, Mospd2, Msln, Msmo1, Mthfd1, Nabp1, Naip2, Nbas, Neu1, Nfix, Nkx6-1, Nmt2, Npr1, Nrxn1, Nt5c3, Ntrk2, Nucb2, Ostm1,
P2ry1, Pacc1, Papss2, Pbx3, Pcbp3, Pcsk1, Pcsk9, Pcx, Pde5a, Pdx1, Pea15a, Pfkfb2, Pgap6, Phactr1, Phyhip, Pik3r1, Pip5k1b, Plch1, Plppr4, Pofut2, Ppp1r1a, Prkar2b, Prkca, Prkcb, Prlr,
Prss53, Psd4, Ptpn11, Ptprm, Rab22a, Rab3d, Rab7, Rasgrf1, Rassf8, Rims3, Robo1, Sack1g, Scg2, Scg3, Scly, Scnn1b, Sdc3, Sec11c, Sel1l, Sh3pxd2a, Sirpa, Slc12a7, Slc22a23, Slc24a2, Slc2a2,
Slc35b4, Slc4a7, Slc9a7, Slc9d1, Smim1, Sorl1, Spc25, Spock1, Spock2, Sqle, Srpra, St8sia5, Stim1, Stk26, Sv2a, Syp, Sytl4, Tenm3, Tes, Th, Tmem163, Tmem164, Tmem215, Tmem229b, Tmem65,
Tmem9b, Tmod1, Tmprss4, Tmtc3, Tor3a, Trpm3, Trpm5, Tssc4, Ttyh2, Tubb3, Ube3c, Ucn3, Ufm1, Uggt1, Ush2a, Vapb, Vil1, Vldlr, Vstm2l, Wars1, Wfs1, Wsb2, Yipf2, Zdhhc2, Zdhhc3

Down-regulated or lower (250):
1700025G04Rik, Aard, Aatk, Abcc12, Ablim3, Ace2, Ache, Adamts18, Adamts9, Adcy5, Add2, Adora2a, Adrb1, AF529169, Agpat4, Akap12, Akap17b, Alcam, Amotl1, Amt, Ankrd6, Anks1b, Apaf1, Aplp1, Arg1,
Arhgap6, Arnt2, Arrdc4, Arvcf, Arx, Atcay, Atoh8, Avpr1b, AW551984, BC021891, Bcl11a, Bend7, C77370, C8b, Cacng4, Cadm1, Calb1, Cald1, Ccdc88c, Cdh9, Cdo1, Cldn11, Cnksr3, Cntnap5b, Cobl,
Col1a2, Colgalt2, Cryba2, Ctc1, D430019H16Rik, Dbn1, Dbpht2, Dcp2, Ddhd1, Dmd, Dock11, Dpp10, Drc1, Dync1i1, Edn3, Eef1a2, Efnb3, Egflam, Ehf, Epb41l2, Ephb2, Etv1, Fam43a, Fev, Fgb,
Fgfr1, Gab1, Galnt13, Gata6, Gc, Gcg, Gcnt4, Gfra1, Gfra3, Gk, Gls, Gnai1, Gnas, Gpld1, Gpr179, Gprin1, Gpx3, Grb10, Gria2, Gria3, Gspt2, Hmgb3, Hycc1, Ifih1, Igsf21,
Irx1, Irx2, Itpr1, Jag1, Kcna5, Kcnc4, Kcnip3, Kcnj3, Kcnk3, Kctd16, Klb, Klhdc8b, Klhl13, Lama5, Large1, Lats2, Ldlrap1, Lonrf2, Lrig1, Lrp1, Lrrc8b, Lrtm2, Mafb, Magi3, Maml2,
Mamld1, Man1c1, Man2a1, Map3k15, Mapk4, Mc4r, Mctp2, Mpp2, Myo1b, Ncs1, Ndst4, Nedd4l, Nefm, Nhsl1, Nlgn1, Nostrin, Nptx1, Ntn4, Nudt11, Nxph1, Nyap1, Nynrin, Oat, Ocrl, Osbp2,
Oxtr, Pak5, Pappa2, Pbxip1, Pdk4, Pik3c2g, Plekhb1, Plin3, Rbp4, Ppfia2, Ppp2r2b, Ppy, Prdm5, Prkg1, Prox1, Ptchd1, Ptgfrn, Ptk7, Ptprd, Ptprk, Pygb, Pyy, Rab11fip4, Rab38, Rab3c,
Rad18, Rai2, Rasgrf2, Rbms3, Rcn1, Rcn3, Rgs4, Rhou, Rragb, Rtkn, Rtn1, Samd14, Samd5, Sash1, Schip1, Scin, Scn3a, Scn3b, Sdk1, Selenoi, Sema3e, Serpina1a, Serpina1b, Serpina1d, Serpina1e,
Serpine2, Serpinh1, Sertad4b, Sertm1, Sgce, Shisal1, Shroom2, Sim1, Slc25a33, Slc27a2, Slc2a3, Slc38a5, Slc41a2, Slc7a2, Smarca1, Snx18, Sorcs2, Spats2l, Specc1, Spred1, Ston2, Syt9, Sytl2, Tbc1d2b, Tbcel,
Tent5d, Thsd7a, Tmc3, Tmeff1, Tmem59l, Top2b, Tpm1, Trim12c, Trim2, Tspan12, Ttbk1, Ttr, Ugt8a, Upk3a, Upp1, Usp11, Usp53, Vgll4, Vwde, Wnk3, Wwc1, Xkr4, Zfp217, Zfp618, Zwint
